NK26-I-41-1
Homo sapiens, Enrichr library LINCS L1000 Chem Pert Consensus Sigs

Set type: genes differentially expressed after treatment with a drug or compound
Resource: https://maayanlab.cloud/sigcom-lincs/#/Download

Up-regulated or higher (246):
BARD1, AGT, STK10, WT1, THBS2, SORL1, STK26, NMU, ASXL2, RGS4, CPE, MICAL2, PLAT, CEACAM5, HBD, ACTA2, DLD, ZW10, TEX10, TFAP2C, SPINT1, CASP4, FAR2, ELANE, CDCA4,
MPO, LMOD1, LYZ, HSPA12A, CNN1, TARP, TNS1, TMX1, CAMP, NKG7, TRIM29, MGLL, SLPI, NUAK1, PDGFRA, CHST12, MBP, SASH1, PRUNE2, RARRES1, SMC1A, BICC1, TNFAIP8, HOPX, SORBS3,
ZKSCAN1, STON1, CYTIP, TRIM14, KLHL21, KLK5, ACAT1, SORBS1, RNASET2, PDZRN3, EFHD2, HSPA2, MTMR2, PTGIS, IDH2, MAP4K4, ARG1, UQCRC2, TMOD1, MMP8, ZNF586, CHMP4A, ANPEP, MYH11, EPN2,
PCOLCE, OLFM4, ACTG2, CSRP1, ADAMTS1, IGF1, NBL1, AQP3, TMEM45A, HSPA8, ACP5, LAMA4, PROM1, S100A12, AHSP, DPYSL3, GREM1, MMP7, TGFA, SRPK2, AOC1, RSL1D1, PRKCA, HSD17B6, DLK1,
TUBA4A, GLB1L2, LRRC41, HOMER1, C2CD2, HERC6, GAL, KLK10, TFPI2, PNMA1, FAM171A1, RNASE6, SDC4, FBLN5, MOXD1, ADCY9, GYG1, KRT15, PLCXD1, PTEN, LCN2, PDLIM2, ADAM9, MX1, SMURF2,
INHBA, RAB4A, SERPINE2, MGAT2, AHNAK2, SKAP2, SPRY4, KLK7, CSF3, MUC5AC, BNC2, PPIF, SYNM, ZNF217, TNFAIP3, DIXDC1, RGS2, EMILIN1, GLDC, QSOX1, NCAM1, PLN, GREB1, CLDN3, SYNE1,
COL2A1, INTS13, HBB, MSMB, CXCL6, CRELD2, TMEM158, DIPK1A, MRPS35, RAPGEF5, ALOX5AP, CXCL12, SMTN, IL16, A2M, MCM7, PTPRN2, PDZD2, LXN, TSPYL5, SCG5, PHLDA1, CDC25A, CTPS1, MYO1F,
COL16A1, RGS5, DEFA4, SFRP1, CDC42EP3, IFI6, PCSK1N, CCN2, PTGER2, GNPTAB, FSD1, PRR7, DTL, HERC5, ADO, SOBP, GTPBP8, SUPV3L1, GLIPR1, ALDH1A3, RTN1, KLK11, CANT1, CYP1B1, WFDC1,
LRCH4, ERLIN2, TRPS1, PUF60, CXCL3, DLC1, XK, OXTR, FILIP1L, TCF21, RAP1GDS1, COPS3, LRPPRC, PDZK1IP1, GPR137B, CCNA1, S100P, CCDC85B, KLK3, THBS1, SRGN, ACAA2, AKAP12, KRT19, XYLT1,
PNMA8A, HSPB8, WFDC2, PCP4, ARHGEF4, OAT, S100A9, ZWINT, POLR2I, INAVA, BPI, RAMP1, CLDN7, DES, CCL4, SPAG16, IFITM1, CXCL1, INPP5A, EIF5A, CRK

Down-regulated or lower (247):
PDLIM1, RABAC1, NRN1, TNFSF10, PRKCH, RAB20, ANXA2, CXCL9, MAFB, SCGB2A1, SCGB2A2, IL21R, TTN, ID1, RGS13, SEC14L1, SIGLEC15, SNRPB, NR5A2, MGST3, AHCYL1, PACSIN2, CXCL13, RIOX2, PEA15,
ANXA13, RBX1, FASN, MLPH, PEX19, LOX, TSC22D1, PBX1, ABCC3, CAPG, NFE2L1, CACNA1A, PKM, GLA, UQCR11, EPHA4, PDE4DIP, FAM162A, MXRA5, PGGHG, HMOX1, NDUFB1, MS4A1, DCTN3, NNT,
E2F2, SLC39A6, NIT1, HINT1, HLA-DMA, GPNMB, DYNC1I1, SCGB1D2, CHI3L1, IFI30, LRRC15, FMO5, MUC5B, TMEFF1, ADAM28, CCN3, MYBPC1, TYMP, FAM120A, ITGB4, AHI1, RPA3, ST6GALNAC2, HEXA, MICALL1,
TMPRSS3, SPIB, CA3, SMAD6, PLAAT3, TGFBR2, CST3, SLC31A2, FGF9, LGALS2, TBC1D9, KLHL7, GLUL, CLN5, DYNLT1, AKR1C2, NDUFA6, COPA, CAV2, BACH2, RHOB, GBP1, HMG20B, SCD, MBOAT7,
ST18, VAT1, OLFML2B, SRC, TXNIP, PLS1, ENPP2, SELENOP, VLDLR, EXT1, CST4, LIMCH1, PRPF4, ATP6V1G1, CXADR, PLAAT4, TKTL1, INSIG1, PIP, MPPED2, SCYL2, ADAMDEC1, HACD3, AKR1A1, GNAS,
FRY, RPS6KA5, TLR4, P2RY14, GRHPR, PWP1, RABGAP1L, RND3, LUM, FOSL2, SNX11, PDP1, CYP27B1, HOXB7, SREBF1, LDLR, INSM1, AKR1C3, ATP6V1A, ALDH1A1, UBA1, KLHL2, TAGLN2, AKR1C1, VPS72,
HOXB6, NHLH2, GBP2, NQO2, ADM, HEBP2, ID3, FUCA1, CTSH, PIAS3, R3HDM4, CCDC86, EZR, ATP1A1, IGSF3, TNS3, UBE2E3, SERF2, CYP26B1, GRK2, RPS4Y1, EFHD1, SGCB, DSTN, CYBRD1,
SDCBP, GADD45G, EEF1A2, EIF4G1, LSS, TPD52, DLX5, PIK3C2A, LAPTM4A, ABITRAM, PAX5, ZFAND5, MTCL1, SERPINA1, MYOF, FTH1, CA4, NDUFB6, FOXA2, PRUNE1, CXCL10, ATOX1, PLPPR1, OS9, SUN1,
IKZF1, NEDD9, KLF4, EPHX1, GANAB, POLD4, PMF1, CALCOCO2, DEPP1, CD14, BIK, GRN, FLNB, ARFIP2, GSTP1, ANKRD10, ATF4, SLC7A11, NSFL1C, SCARB2, AKAP7, HILPDA, S100A10, RNH1, SCPEP1,
KRT20, MSX1, UCP2, SYBU, SAT1, CEBPB, SSR4, ANXA1, MME, RDX, SOX11, FAM169A, SGK1, CYFIP1, NCSTN, PAPOLG, MAP3K7CL, TSPAN13, COL5A2, CD40, TNNC1, CDKN1A
